AKAP8L
Homo sapiens, CM4AI KOLF21J CRISPRi Gene Perturbation Atlas, Harmonizome

Up-regulated genes (239):
POSTN, GPR22, SDSL, CEP290, PRDM9, PRKCI, FANCF, POF1B, SPTAN1, NABP2, PPID, ANXA7, AANAT, DDX54, NEUROD1, RBMXL2, NPFFR1, FADS6, H4C15, MPP4, SPRR2F, ORM2, PIP, PTGDR2, ITGAD,
CIBAR2, CSNK2A2IP, LOC124903185, TP73, ABHD1, RRP8, DOCK4, S100P, SERPINA10, CPLX1, GRIN1, TREX2, GRP, SLC26A9, KCNJ1, NEXMIF, OCIAD2, FGD2, NGRN, FMNL3, MAGEC3, AXIN2, GPD1, KLF1, GCM2,
SMIM45, KCNJ9, CENPU, CRYBB2, IL22RA2, C2orf66, KLHL6, ECM1, RAMP3, UCP3, CUL7, ROPN1L, KCNMA1, OR52P1, MAL, TXNDC8, SEPSECS, C2orf80, RNF10, ZFHX4, LAIR1, NLRP10, SLC6A17, CEP295NL, PTPRQ,
DDX4, HMX1, DNAI2, GJD2, TRADD, CD38, SPRR2A, CABP4, LGR5, GNL2, LPAR5, IL18BP, TUBAL3, CRB1, KCNH1, FBXO41, NLRP14, GTF2B, BCL2L15, CFAP184, PHACTR3, ZNF25, HLTF, AOC1, CNTLN,
ROBO3, LBHD1, KLK11, CAPNS2, PHOSPHO1, C3orf38, CYP4A22, RASSF10, LVRN, GALNT6, UGT2A1, FAM167A, ANKRD40CL, HS3ST6, ABCC11, PTGDR, PLA2G4E, GTPBP2, TTC9B, ARL8B, ISG20L2, IL10RA, SCAND1, LDHAL6B, MEIG1,
CDKN2B, TMEM235, NFILZ, BAIAP2, PRR9, PCDHB15, DDX53, KLF5, PARD3B, TGM1, KRT80, PIK3C2B, HSD17B13, SH2D7, GPR4, DHX30, TOPAZ1, SNAP91, CATSPERT, GSR, CD6, INSYN1, NPY2R, FOXA2, MGAT4D,
AGR3, SIGLEC1, SLC38A3, FSHR, MAP7D2, CTDSP1, TECRL, MEPE, PURA, CRNKL1, SLC22A10, KCNA2, MS4A15, CLCNKA, LIPJ, CRTAM, PLK3, SSTR5, DNASE2B, GRAPL, KIF19, PSG8, TIMM10, IFIT1B, SRMS,
ALOX15B, TRABD, CARNS1, SBSN, RIPPLY2, OR13G1, NGB, SUPT20HL1, SLC7A4, PPP1R12C, CFAP210, TUBA3D, GRXCR2, NOX3, TEKT2, ADTRP, HAS1, STEAP4, IGLL1, NFAM1, SPDYC, ZDHHC22, C3orf22, TMEM217, SKOR2,
LRRK2, POLDIP3, GTF2F1, MAGEB17, DCTN6, SST, GNAI2, C13orf46, ZNF12, ARG2, OR52N5, C1orf232, RUFY4, PLA2G4F, LITAFD, IRX1, ANKRD12, CCDC177, TEX15, SPRR2G, GBP3, WFDC10A, CX3CR1, LRRN4, MICU3,
SBK3, SCN7A, STING1, CNGB1, VSIG10L2, NPIPA3, CYP4F12, SLC39A6, BOD1L2, FUZ, LAMB3, LGALS12, GOLGA8K, SELP
